Organism: Homo sapiens
Source: Enrichr library LINCS L1000 Chem Pert Consensus Sigs
Set type: genes differentially expressed after treatment with a drug or compound
Resource: https://maayanlab.cloud/sigcom-lincs/#/Download

Up-regulated or higher (248):
F2RL1, IRS2, TPSAB1, MERTK, TSPYL5, PLGRKT, POLE2, EIF5A, CD9, PXMP2, CLDN10, IGF2BP3, FEZ1, ADO, PI3, STT3A, FTO, LRIG1, PBX1, CRISPLD2, GRB7, TST, PNMA2, NUDT11, P2RY13,
SRRM1, IFI6, APOBEC3B, SPRR2B, WWTR1, EDN1, LTF, STUB1, CNN3, GPM6B, SORBS1, KCTD3, ORC5, FKBP5, TRIP6, S100A7, GALNT3, SYNPO, MELK, ADAM9, ALDH3A2, HSPA8, TPSB2, MRPS16, CCND2,
PMP2, FOXC1, ABHD3, COL5A2, PRR15L, CENPU, NES, COCH, EIF1AY, PLK2, TCF4, SOX9, HAT1, ABCC4, PRKAR2B, AQP4, MTCL1, GGH, ADAM19, TFRC, ADD3, FERMT1, FOXO1, DSC2, SORD,
MYH10, MT1M, PTP4A2, EREG, RAB13, CNTNAP2, GFAP, F3, CDK14, ST3GAL6, GPER1, TGIF1, RBP1, RARRES2, BZW2, VCAN, AREG, UCHL1, KLK7, ASPN, AZGP1, LPAR1, THEMIS2, PSRC1, PRDX2,
CX3CR1, TMEM164, WASHC4, KRT81, TMEM158, DLD, ADIRF, LARP4, EPN2, PRF1, TCL1A, GINS2, SLC4A4, BLM, GSPT2, NR2F1, PDP1, MAFB, ARG1, PSMD14, PIN1, CD52, BAMBI, DRC9, AGT,
TUBB2A, PCLAF, WSB2, HSDL2, TLR4, TRIB2, S100A12, FBXO11, AKAP12, TM6SF1, RORA, MYBPC1, TUBB6, CST3, MREG, ZNF395, EPHA4, MDK, MLLT11, HAL, ZBTB18, MPO, FADS2, GCA, SNRPB,
HBB, MS4A6A, METRN, CRIP1, PCNA, ZIC1, TYMS, SULF1, RASSF2, QDPR, NME4, ZWINT, FOS, EFNB2, PON2, PTHLH, ABCC5, RARRES1, MAPKAPK5, PHC2, KLRB1, NDRG2, TSPO, CPA3, PRPF4,
POLR2G, RHOC, CLEC7A, MAP9, LMO4, LTBP1, JCHAIN, ELOVL5, PLSCR3, SLC1A1, RANBP1, RPS4Y1, RHOB, DAXX, RIN2, ANXA1, MCCC2, RBBP8, PLBD1, RHOBTB1, PECR, KRT13, GATM, CYBB, AXL,
DKK3, ASXL2, NFIB, NUSAP1, FKBP11, EPHB2, CFI, COL4A5, FSTL1, NAMPT, PSMD3, MNDA, ODC1, MMD, NUDT4, AKAP7, MT3, SAMSN1, PFKL, CA2, MLF1, ATP1A2, MYB, CST7, ECI2,
SPRR3, ANXA2, C5AR1, ARHGEF4, RUBCNL, AQP9, DEPP1, ARHGAP26, MARCKSL1, CYCS, ANO1, TAGLN2, IL2RB, SNCA, APBB2, PADI2, SEC14L2, ST3GAL5, GNB2, FGFR3, HAMP, CDH1, SMAD1

Down-regulated or lower (240):
ABHD4, ACSL1, ACTB, ADAT1, AHNAK2, AKR1C1, AKR1C2, AKR1C3, ALCAM, ALDH18A1, AMIGO2, AMOTL2, ANGPT1, AOPEP, APOD, AQP1, AQP3, ARG2, ASS1, ATP8B1, AUP1, BCAP31, BCHE, BTBD3, C2CD5,
CASP10, CCL18, CCL20, CCL8, CCN2, CCNC, CCNL1, CD164, CD1E, CD200, CD44, CDC42EP3, CDIPT, CEACAM5, CEACAM6, CEACAM7, CGA, CHRNA3, CLIC2, CNPY2, COL14A1, COL15A1, COL2A1, COPA, CPM,
CRABP2, CRYBG1, CTSA, CTSC, CTSH, CXCL10, CXCL2, CXCL3, CYP1B1, DAPK1, DCLK1, DDX3X, DHX40, DIP2A, DLK1, DMTF1, DNAJB6, DUSP11, EGFL6, EGR1, EIF1AX, ELAVL4, ELP1, ENO2, ENPP2,
EPHA3, ESR1, EXPH5, FABP4, FAM50A, FBP1, FBXL12, FBXW12, FOSB, FOXD1, FRZB, GABRE, GABRP, GGA2, GOLGA8H, GPNMB, HACD2, HAUS2, HEXA, HMOX1, HNMT, HOXC6, ID2, IDO1, IL6,
INA, IRF1, IRF3, ITGA6, ITSN2, KCNN4, KDM6A, KIF5C, KRT17, KYNU, L1CAM, LAMB3, LAMP5, LGALS3BP, LITAF, LPAR2, MAFG, MAGEA12, MAGEA3, MAGEA6, MAGT1, MAOA, MAP4K5, MAPK9, MATN2,
MCL1, MGP, MICAL1, MPPED2, MTUS1, NAPA, NBR1, NDNF, NDUFB8, NEFH, NMNAT2, NNT, NOTCH1, NPIPB3, NPR3, NR4A2, NRIP1, NUPR1, PABPC3, PAFAH1B1, PAN2, PEG10, PFDN4, PGAM1, PHKG2,
PHLDA2, PIEZO2, PIK3C2B, PIK3IP1, PLAC8, PLCB4, PLPP1, PLXNC1, PLXND1, PNKP, PROM1, PRR11, PUDP, QPCT, QPRT, RAB33A, RALGDS, REEP1, RETREG1, RETREG2, REV3L, RGS16, RNF167, RNH1, RPS17,
RTN1, RUFY3, S100P, SCGN, SCPEP1, SERINC1, SERPINA1, SFRP1, SH3YL1, SIX2, SLC1A5, SLC39A8, SLCO2A1, SMC1A, SNAP25, SORBS3, SOWAHC, SPINK1, SPP1, SQSTM1, SSBP2, STAG2, STAG3, STARD5, STAT1,
STK26, STMN2, SULT1C2, SUSD4, TAC1, TBCD, TCF7, TCTA, TENT4A, TENT5A, TGFBI, TIAM1, TIMM9, TKT, TM9SF3, TMEM165, TMEM243, TNIP1, TRAPPC6A, TRIB3, TRIM2, TRMT1, TSC22D3, TSPAN13, TUSC3,
TXNIP, UGT8, UNC50, UQCRH, USP3, USP7, VAMP1, WFDC2, XPO7, YME1L1, ZC3HAV1, ZMAT3, ZNF160, ZNF611, ZNF721

Set: Sorbinil
